# MAEL (DataSet_03_423)

Organism: Homo sapiens
Source: KnockTF
Method: differential expression after knockdown or knockout of a transcription factor or cofactor; direction is not given

Most changed genes, in the source's order (500):
PTGS2, BST2, LTBR, ALB, CAPN8, PEAR1, KRT81, MOV10L1, MUC2, MX1, PASD1, WNT4, ADH1C, FBLN2, G6PC1, MBL2, KRT7, FABP1, SCN4A, AFP, CSF3R, SERPINE2, EEF1A2, CHST11, LAMC3,
TFF2, CFI, HP, CACNA1S, ADCYAP1R1, FUT3, SLC17A1, TFF1, CGB2, KNDC1, NLRP1, KCP, NR1H4, ATG9B, MUC20, EYA4, S100A4, ATP6V0D2, INHBE, ULBP1, ADH1A, FSTL5, PLAU, GPRC5A, FOXD1,
ANXA13, OASL, KRT86, CD163L1, TMEM63C, PDE1C, TXLNB, SLC9A2, DDX60, CCK, PLEK2, UGT2B10, HOXB2, CA5A, BTC, RHCG, TRPV2, VCAN, DNAH12, NIBAN1, SPANXB1, EHD2, PSMB8, CDKN1C, KCNA7,
PLXDC1, MIR3667HG, ZFHX4, MMP16, DDC, TAS2R4, SOX2, OLAH, SLC15A2, STXBP6, RIMS2, PDE10A, PHLDA3, TCEA3, LINC02878, LAMA1, IL21R, SLC17A4, PRPH, COL19A1, TMPRSS5, MAGEC2, LAMP3, BAAT, GALC,
TNFRSF9, VAV1, C11orf42, BCL2A1, KC6, ME3, DNAJC5G, CDK5R2, C4BPB, FGD3, COPZ2, NAT8B, SH3BP4, NR0B1, PAGE1, ITGA10, SLITRK4, OSCAR, MCF2L2, TSKS, ZNF354C, GDAP1L1, RAB40AL, CCDC62, ADAM33,
GEM, SULF2, SLC17A9, NKX2-8, DDX11L2, CHAC1, CCR7, DDX60L, OSBPL5, GZMM, AKT3, PDLIM3, UCHL1, KCNN3, IFI6, ANGPTL2, SLCO4C1, AADAC, KPNA7, MYEOV, MCCD1, MRC2, KITLG, CLDN18, FOXL2,
SHE, MX2, ARAP3, TIMP3, MYO18B, MAGEA9, ABCG4, NOVA2, THBD, IZUMO1, STAC2, KRT20, CORO2B, SHC4, NFE2, DYNLT4, CD200R1, KRT19, GPR162, NUPR1, MBNL3, MAPK13, SLC17A7, AKAP12, DKK1,
CHRNB4, IRF4, INHBB, ZSCAN10, ZMAT1, RAB3B, STRA6, CELF4, MGAT5B, ULBP2, P2RX6, CTSO, ARNT2, HIVEP3, CD7, GHRHR, ACRBP, STXBP5L, BBOX1, PGM5, SYT8, SCEL, TMEM47, IL17RE, IGDCC3,
PRODH, ALDH1L2, LRP2, CD19, COL24A1, ARHGAP9, CFAP92, MYCBPAP, COL28A1, OR2A1, LRRC10B, INSL4, WDR38, AKAP3, DGAT2L6, FRMD1, TRANK1, MEIS3, ARHGAP31, CYP26B1, IL20RB, TLR6, TMIE, COXFA4L3, TNFSF14,
RBM24, CKB, AKNA, APOA1, EBF4, APOL1, DRP2, GC, KCNH6, COL6A3, SLC2A10, RGS11, HES7, PKD1L2, MIOX, MAGEC1, QPCT, REM2, C19orf38, LGALS9, CKM, SATB1, MYT1, P2RY6, TRDN,
NIPAL4, ASPN, TMC5, AR, DUOXA1, OLFML1, DCDC1, ASAH2, SCG5, C1orf116, XKRX, CYTH4, EFHB, RAB39B, HECW1, EDA2R, ARHGAP23, NPAS2, SDS, DUSP13B, TMOD2, NEAT1, TIPE3, TLE4, RPS6KA2,
LGALS2, FOXQ1, NEBL, REEP2, GDF15, NDRG1, TMEM59L, RND3, LDHAL6B, SLC38A11, RNF135, WDR86, HSH2D, RBM20, UNC5B, FUT2, ALDH1L1, RRM2, EDARADD, ESPN, PGF, TFPI2, GAB3, AMZ1, FYN,
PIK3R5, H19, NALF1, HOXD8, SEPTIN12, BEAN1, RFPL2, LCK, MIR3685, PVRIG, DPY19L2, H2BC7, PNPLA1, RBP2, SBSN, HES2, PKDREJ, NOMO3, IL11, TMEM156, NOTUM, BTBD19, C6orf141, LPCAT2, TWIST2,
EFHD1, TRIM54, SERPINC1, SH2D3C, DHFR, NXPH4, NSFP1, FADS6, SLC18A2, FCRLA, HSPA6, PARM1, SLC6A14, TCEAL3, COL1A1, ALOX12B, EGLN3, SLC39A5, DYNC1I1, SSTR2, ITGA3, SLC6A9, ZNF157, SPEG, AMPD3,
SNPH, FHL1, MPZ, SYNE1, COL6A2, SLC1A4, NPR1, ESYT3, PRKG2, CHRM4, SPMIP2, CDRT4, BANK1, NXPH3, NYNRIN, CSNK1A1P1, ABCA6, ANP32CP, SNORD91B, VCX2, MIR210, EN2, ACRV1, INSC, ATP2C2,
RAB42, PSORS1C1, RAD51AP2, IRAG1, COL21A1, RASD2, FAM186A, RUNX2, CDYL2, KLK2, TTLL2, NCALD, WDR87, PLA2G4C, XIST, CREB3L1, NFATC4, LST1, SLC4A3, KRT15, RFPL4B, THSD4, ZNF862, TTR, CDHR4,
GPC5, ORM2, GIPR, PCK1, MAOB, ADCY5, RPL13AP20, UPB1, AREG, TRIM40, KIF1A, SPINK5, BEST1, ATP2A3, COXFA4L2, OVOL1, PELI2, KCNN4, SESN2, SYTL5, ST8SIA1, PLEKHH2, CATSPERG, EREG, PRRT4,
PLXNB3, KRTAP5-1, ZMYND12, NTN4, CPT1C, HSPB8, COX6B2, SLC46A3, CSTA, F12, MAP1B, MCM4, NRP2, TMCC2, SRPX, MINAR1, MGC12916, CLDN14, BMP2, MAFA, ZNF99, JSRP1, SLC13A2, H2BC18, DES,
GAL3ST2, MEP1A, IL17C, AUTS2, GRID2, FAM182A, SACK1C, MTRNR2L4, DISC1, RIMBP3B, ILDR2, SNORD93, TMEM202, OLR1, SLC13A5, SOX10, FPGT-TNNI3K, FAM3B, PTH2, XKR7, ADRB2, S100A3, SLC1A7, BOLL, NRAP,
FSD1, SLC1A3, NEIL3, DACH2, DRC12, ZNF695, HSPG2, RGS16, ROBO2, INPP5J, ELOVL4, ZG16, PSMB9, GUCY1B2, ENPP3, CATSPER1, HLF, DAPK2, DLG3, GBP3, ST14, MAGEA1, XKR4, ASPDH, METRNL
